Gene set: CPC017 MCF7 6H-cdk1/5 inhibitor-10.0
Species: Homo sapiens
Database: Enrichr library LINCS L1000 Chem Pert
Set type: genes differentially expressed after treatment with a drug or compound
Resource: https://clue.io/

Up-regulated or higher (5):
- ASPH (aspartate beta-hydroxylase)
- UCP3 (uncoupling protein 3)
- AMDHD2 (amidohydrolase domain containing 2)
- CEP76 (centrosomal protein 76)
- LLPH (LLP homolog, long-term synaptic facilitation factor)

Down-regulated or lower (31):
AFF1 ALG6 APEH APP ATG12 ATP2C1 ATP7A CA14 CA4 CASP10 CD7 CFAP68 COL4A3 CUL4B DLG1 ELK1 FAM163A FUBP1 FUT9 GOLGB1 GPAA1 GUCY1B1 HDAC6 HUNK NPRL3
NQO2 PWP1 SGF29 SIKE1 TERF2IP UBE3C
